Organism: Rattus norvegicus
Source: Enrichr library TG GATES 2020
Set type: genes differentially expressed in rat or human cells and tissues after a compound
Resource: https://toxico.nibiohn.go.jp/english/

Genes (120):
Abcc3, Abhd2, Acacb, Acsl5, Acsm2, Acss2, Acy3, Adh1c, Adh7, Aifm2, Als2cl, Apex1, B3gnt2, Ca3, Caprin2, Ccdc77, Ccdc86, Ccnd1, Coq10b, Csrp1, Cyp17a1, Cyp1a1, Cyp1a2, Cyp8b1, Dact2,
Ddx21, Dhcr7, Dnajb9, Duoxa1, Dusp1, Eef1akmt2, Efna1, Eif1a, Enc1, Ephb6, Eri2, Exosc3, Fabp2, Fabp5, Flvcr2, Glyatl2, GM28035, Gpat4, Gsta3, Gstp3, H6pd, Hao2, Hdac2, Ildr2, Irs3,
Jun, Klf9, Klhl25, LOC102546766, LOC102547700, LOC102549726, Lox, Lpar6, Ltbp1, Ltc4s, Lurap1l, Me1, Med7, Mgat2, Mt2, Myo7b, Ndufaf4, Nedd9, Nox4, Nqo1, Nrep, Nupr1, Omd, Osbpl11, Pak1ip1,
Paqr9, Pik3c3, Plaat3, Pmvk, Pno1, Pnpla3, Prmt2ip, Prss32, Pspc1, Rcan1, Rgs3, Rin2, Rnf125, Rnf19a, Rrp12, Sec23b, Serpina5, Sfpq, Sik2, Slc22a25, Slc22a30, Slc22a8, Ca1, Slc6a6, Sqor,
St6galnac4, Stac3, Stra6l, Tlcd1, Tob2, Traf6, Tsku, Ube2n, Ugt2b1, Ugt2b34l1, Usp18, Utp18, Wfdc21, Xbp1, Zcchc7, Zdhhc23, Zfp455l1, Zfp612, Zfp84, Zscan5b

Gene list: 29d chlorpromazine
